Set: CPC006 EFO27 6H-mln4924-11.1
Species: Homo sapiens
Database: Enrichr library LINCS L1000 Chem Pert
Set type: genes differentially expressed after treatment with a drug or compound
Resource: https://clue.io/

Up-regulated or higher (70):
PMPCA, ERGIC3, GAR1, ATP6V0C, CDHR1, POLD4, ATN1, SYNGR3, MAGOHB, ADRA1A, ST3GAL6, AOAH, APOE, KIAA0319L, AZI2, NPR1, CTNNAL1, COL4A1, DUSP14, HNRNPH2, AKAP8L, LMF2, ASB4, ASPN, NR0B2,
NPBWR2, AP3S2, SLC11A2, RB1, ATOSB, AP2S1, KERA, RAB11FIP2, RNH1, EPS15, APEH, ADGRE5, EAF2, IL13RA1, ADAMTS13, DENR, QTGAL, IMPG1, AQP9, CCKBR, EHD2, IFNA2, IDH2, CACFD1, CGREF1,
ERG, EPS8, MAU2, BCL10, CREBBP, ZNF174, ZDHHC11, ARHGEF7, CA4, ZNF33B, SASH3, PMP22, SHTN1, PTK2B, HLTF, LIMK2, CD40, NR0B1, TOX4, LIMCH1

Down-regulated or lower (77):
ABCA5 ABCA6 ABCF2 ABCF3 ACTL7A ADAR AGK AGPAT1 APMAP ARID5B ARMH3 ARPC5 ASMT BAX BRF2 BTD CA5BP1 CAP2 CD28 CD4 CD84 CDC14B CDC5L CDKN2A CDT1
CENPS CETN1 CHCHD7 CNOT7 COPS7B COPS8 COPZ1 DCBLD2 DIAPH2-AS1 DRD1 ENPP1 ESRRA FAM120A FAM131B FDFT1 FGA GET1 GJB3 GMFB GRM5 H3C8 HLA-DRA HOXC10 IGFBP1 ITGA8
ITIH4 ITPR2 KAT8 KIF2C LINC01565 MLN NIPSNAP1 NPEPL1 PAX8 PKLR PMAIP1 RAB5C REEP4 RNMT RPA1 RREB1 SKIC2 SYK TMA16 TMEM230 UGCG ZNF395 ZNF821 ZNF83 ZSCAN18
ZSCAN2 ZSCAN32
